Set: MYG1
Species: Homo sapiens
Database: Harmonizome dataset CM4AI KOLF21J CRISPRi Gene Perturbation Atlas
Description: MYG1 exonuclease (NCBI Entrez Gene Database, 60314)
Set type: gene perturbation
Association: gene-gene perturbation associations by differential expression of gene A following perturbation of gene B
Measurement: gene expression by RNA-seq

Increased expression (226):
CITED1, PLCD4, FOXN4, NLRP1, TSGA13, CD19, SLC24A5, C1QTNF2, KCNK13, PRRX1, SOX15, IL1A, NPAS4, ZBED6, FAM167B, CRYBB3, APOL1, CSNK2A3, LIPT2-AS1, CPZ, EXTL1, GPRC6A, TENT5D, OR2AT4, NAPSA,
RSPO1, FAM153A, SCGN, ARHGDIB, SIX3, CX3CL1, NANOS2, ABCC9, MYBPHL, GNLY, ASB15, EPPIN, LCN12, GLRA3, MOGAT3, PTK6, HLA-DRB5, NMS, TSHZ1, KLLN, SP6, PTGER3, RGL4, PCDHB1, SOX14,
OR10A3, TKTL2, DSG3, PAX3, ARHGAP36, RFPL2, TRPV5, GSTT2, PVRIG, LOC107986837, GPX5, OR1C1, SPATA25, LY6K, F5, GATA4, SDR16C5, LRRN4CL, DLK1, EIF2S3B, DERPC, G6PC1, LRTM3, EPCIP, PNMA6F,
LITAFD, REELD1, NOTCH2NLB, SPMIP3, CPHXL, LOC124906892, HAL, GTF2E1, TIMD4, SCRT2, SIM2, CXCL16, CD79A, FCER2, OASL, SCRG1, ACTL8, IZUMO4, IL6, OVOL3, TBX3, FMR1NB, IL7R, IL1R1, SAA1,
CCR3, GJD2, SPDYC, PIWIL3, INSRR, ELAVL4, ITGA8, RTBDN, CTAGE9, S100A14, C6orf163, POF1B, NXNL1, MR1, SLA2, ZNF132, CCL24, GP1BB, TSPAN18, ACSM1, IHH, TBC1D21, TBC1D28, WFDC1, CD244,
GCNT3, CCDC177, GJC2, TTC24, GJB6, CLUL1, ORM2, GPR62, ZFP92, EGR2, ZCCHC12, THBD, SLC22A24, MUC16, PCDHGA5, GABRR1, PPEF2, NKPD1, LOC102724877, PADI1, FRG2B, PPP1R3C, TCN1, WAS, PITX3,
SPAG6, SGCG, DNAH1, ANXA2R, LOC105378220, MPP4, TRPM5, FGF6, SNTN, CGA, NYX, ALLC, FANCM, LINGO2, ADGRF3, ATG4A, RGS20, CNTNAP5, CFAP74, ZNF627, KIAA0319L, ZRANB1, ENO1, BSN, CHCHD5,
GBA1, TNS1, ZNF264, LURAP1, ZSCAN9, TMEM67, TNFRSF10B, PDSS1, FOXP4, ARHGAP8, LRRC47, HDDC3, PRMT2, GALC, GMNC, SCTR, KCNIP1, WDFY1, ZDHHC24, SNW1, RIOK2, RIMS2, GABBR1, IER3IP1, TBC1D9B,
EDA2R, POLE2, PDIA6, VPS54, ACACA, IL4R, SMIM10L2A, BOLA2B, CACNA1E, ARRDC1, MEX3D, MAN2A2, SYCP2L, FRRS1, ASPHD2, SHROOM2, TMEM42, TWSG1, KTN1, ADARB2, ZNF112, CITED4, KIF5C, FGF2, ARFGEF1,
RHOF

Decreased expression (118):
- ARHGEF19 (Rho guanine nucleotide exchange factor 19)
- DUSP18 (dual specificity phosphatase 18)
- HSBP1L1 (heat shock factor binding protein 1 like 1)
- ADAMTS7 (ADAM metallopeptidase with thrombospondin type 1 motif 7)
- TCP11L2 (t-complex 11 like 2)
- SLC35H1 (solute carrier family 35 member H1)
- SNX21 (sorting nexin family member 21)
- TNFRSF1B (TNF receptor superfamily member 1B)
- FOSL1 (FOS like 1, AP-1 transcription factor subunit)
- REC114 (REC114 meiotic recombination protein)
- TMEM269 (transmembrane protein 269)
- HTR1A (5-hydroxytryptamine receptor 1A)
- C2CD2L (C2CD2 like)
- CCDC102A (coiled-coil domain containing 102A)
- IGF2BP3 (insulin like growth factor 2 mRNA binding protein 3)
- TCF7 (transcription factor 7)
- MEIG1 (meiosis/spermiogenesis associated 1)
- SFTPD (surfactant protein D)
- ZFP57 (ZFP57 zinc finger protein)
- ITIH2 (inter-alpha-trypsin inhibitor heavy chain 2)
- TGM2 (transglutaminase 2)
- EBI3 (Epstein-Barr virus induced 3)
- RNASE1 (ribonuclease A family member 1, pancreatic)
- CSMD3 (CUB and Sushi multiple domains 3)
- KCNJ8 (potassium inwardly rectifying channel subfamily J member 8)
- AJM1 (apical junction component 1 homolog)
- NSG2 (neuronal vesicle trafficking associated 2)
- APOBEC3H (apolipoprotein B mRNA editing enzyme catalytic subunit 3H)
- TMEM229A (transmembrane protein 229A)
- DDX43 (DEAD-box helicase 43)
- TMPRSS11A (transmembrane serine protease 11A)
- ZNF285 (zinc finger protein 285)
- LRRTM1 (leucine rich repeat transmembrane neuronal 1)
- TRIM17 (tripartite motif containing 17)
- OSGIN1 (oxidative stress induced growth inhibitor 1)
- UPB1 (beta-ureidopropionase 1)
- PIK3R6 (phosphoinositide-3-kinase regulatory subunit 6)
- CACNA2D4 (calcium voltage-gated channel auxiliary subunit alpha2delta 4)
- GALNT15 (polypeptide N-acetylgalactosaminyltransferase 15)
- PCDHGB1 (protocadherin gamma subfamily B, 1)
- MAMLD1 (mastermind like domain containing 1)
- HCRT (hypocretin neuropeptide precursor)
- ETNPPL (ethanolamine-phosphate phospho-lyase)
- TMEM150B (transmembrane protein 150B)
- OAZ3 (ornithine decarboxylase antizyme 3)
- HTR3E (5-hydroxytryptamine receptor 3E)
- KMO (kynurenine 3-monooxygenase)
- PRAM1 (PML-RARA regulated adaptor molecule 1)
- TTC29 (tetratricopeptide repeat domain 29)
- SLC38A8 (solute carrier family 38 member 8)
- ZNF879 (zinc finger protein 879)
- INPP5J (inositol polyphosphate-5-phosphatase J)
- SPRED1 (sprouty related EVH1 domain containing 1)
- HS2ST1 (heparan sulfate 2-O-sulfotransferase 1)
- GANAB (glucosidase II alpha subunit)
- NCAPG2 (non-SMC condensin II complex subunit G2)
- FAM24B (family with sequence similarity 24 member B)
- ZNF630 (zinc finger protein 630)
- CD164L2 (CD164 molecule like 2)
- ZAN (zonadhesin)
- APAF1 (apoptotic peptidase activating factor 1)
- UQCRFS1 (ubiquinol-cytochrome c reductase, Rieske iron-sulfur polypeptide 1)
- GRIPAP1 (GRIP1 associated protein 1)
- DYNLT5 (dynein light chain Tctex-type family member 5)
- PNCK (pregnancy up-regulated nonubiquitous CaM kinase)
- PARP9 (poly(ADP-ribose) polymerase family member 9)
- C1QTNF12 (C1q and TNF related 12)
- TRAF3IP2 (TRAF3 interacting protein 2)
- ARMC8 (armadillo repeat containing 8)
- BLTP2 (bridge-like lipid transfer protein family member 2)
- DUSP12 (dual specificity phosphatase 12)
- MEF2A (myocyte enhancer factor 2A)
- KIAA0232 (KIAA0232)
- MEGF8 (multiple EGF like domains 8)
- CSNK1E (casein kinase 1 epsilon)
- PCDHB2 (protocadherin beta 2)
- TUG1 (taurine up-regulated 1)
- TUBA1B (tubulin alpha 1b)
- ACAD8 (acyl-CoA dehydrogenase family member 8)
- SDHAF2 (succinate dehydrogenase complex assembly factor 2)
- SYPL1 (synaptophysin like 1)
- CCDC181 (coiled-coil domain containing 181)
- CBFB (core-binding factor subunit beta)
- MPND (MPN domain containing)
- POU5F1 (POU class 5 homeobox 1)
- PCSK4 (proprotein convertase subtilisin/kexin type 4)
- POPDC3 (popeye domain cAMP effector 3)
- APOH (apolipoprotein H)
- TFAP2E (transcription factor AP-2 epsilon)
- PAH (phenylalanine hydroxylase)
- GSDMA (gasdermin A)
- SPATA32 (spermatogenesis associated 32)
- ABCC2 (ATP binding cassette subfamily C member 2)
- CDH15 (cadherin 15)
- DARS1 (aspartyl-tRNA synthetase 1)
- CLPSL2 (colipase like 2)
- GPD2 (glycerol-3-phosphate dehydrogenase 2)
- CLIC1 (CLIC family member 1)
- ENOPH1 (enolase-phosphatase 1)
- ZBED8L (ZBED8 like)
- ZIC1 (Zic family zinc finger 1)
- SLC7A14 (solute carrier family 7 member 14)
- UQCR11 (ubiquinol-cytochrome c reductase, complex III subunit XI)
- BAZ2B (bromodomain adjacent to zinc finger domain 2B)
- TIGD1 (tigger transposable element derived 1)
- AMMECR1 (AMMECR nuclear protein 1)
- MRPS27 (mitochondrial ribosomal protein S27)
- DHFR (dihydrofolate reductase)
- PRMT8 (protein arginine methyltransferase 8)
- NEK7 (NIMA related kinase 7)
- ZNF775 (zinc finger protein 775)
- ABL2 (ABL proto-oncogene 2, non-receptor tyrosine kinase)
- MFAP1 (microfibril associated protein 1)
- PPRC1 (PPARG related coactivator 1)
- CENPW (centromere protein W)
- PDPN (podoplanin)
- MEAK7 (MTOR associated protein MEAK7)
- JARID2 (jumonji and AT-rich interaction domain containing 2)
